Organism: Homo sapiens
Source: Enrichr library LINCS L1000 Chem Pert Consensus Sigs
Set type: genes differentially expressed after treatment with a drug or compound
Resource: https://maayanlab.cloud/sigcom-lincs/#/Download

Up-regulated or higher (246):
ABAT, ABCG2, ACAA1, ACAA2, ADAM12, ADAM22, ADAMTS5, ADD3, AHSP, AKAP12, AKAP8, ALDH7A1, ALDOB, ANPEP, ANXA3, APOLD1, AQP1, AQP3, AREG, ARHGEF3, ARNT2, ASAP1, ASAP2, ATF5, ATP6V1D,
ATP8B4, BACH2, BCAT1, BEX1, CA2, CADPS2, CARMIL1, CAST, CCL4, CD36, CEACAM1, CEMIP, CEMIP2, CENPE, CES2, CHSY1, COBL, COCH, COL3A1, COL4A5, COL5A2, COL9A3, CORO2B, CPD, CRAT,
CSRP2, CST7, CTSG, CXCL12, CXCL2, CXCL3, CXCL5, CXCL8, DAZAP2, DIO2, DLX2, DNAJC6, DRC9, DST, ECHDC2, EDN3, EGR2, EIF5, EML4, ENPEP, ENPP2, EREG, EXOC7, F13A1, FBP1,
FCGR3B, FGF1, FGF13, FGFR3, FHL1, FMO1, FSTL1, FZD3, GAL, GAP43, GATA2, GATM, GC, GDE1, GNA13, GNAS, GOLM1, GPATCH8, GPC4, GPD1L, GPM6A, GPM6B, GRB7, GREB1, GRIA2,
HBB, HBD, HLA-F, IDE, IGFBP5, IL17RB, INHBB, IRF4, JMJD6, KBTBD11, KCNJ2, LEF1, LGALS3, LRIG1, LRP4, LRRN3, LTF, LYST, MAB21L1, MAF, MAN1A1, MAN1C1, MAOB, MAP4K4, MINDY1,
MKI67, MLEC, MPP1, MPPED2, MSRA, MT1E, MT1X, MX1, MYB, MYBPC1, NACC2, NCAPD2, NCOA1, NELL2, NES, NFIB, NID1, NOLC1, NPIPA1, NPL, NR4A3, NUP85, OGFOD3, PBX1, PBX3,
PCOLCE2, PCSK5, PDE4B, PDHA1, PDZD2, PDZK1, PF4, PGAP3, PHLDA1, PI3, PIP5K1B, PIPOX, PITPNC1, PLAGL2, PLAUR, PLIN2, PPARG, PPBP, PPOX, PRF1, PRKCH, PSMD10, PSMD12, PSPC1, PTCH1,
PUF60, RBM25, RBPMS, RCAN1, RCBTB2, RCN1, RGS5, RPS6KA1, RTN2, SCUBE2, SEC14L1, SERHL2, SFRP1, SHC1, SHOX2, SLC12A2, SLC16A1, SLC22A4, SLC22A5, SLC2A3, SLC39A14, SLC4A1, SLC5A6, SLC6A1, SLC6A14,
SLC7A1, SMARCA1, SMYD2, SNTB1, SORBS1, SOX9, SPARC, SPARCL1, SPINK5, SPRED2, SPTBN1, SRSF5, STC1, STOM, SUCLG2, SYCP2, TARBP1, TATDN2, TBC1D1, TBC1D31, TCFL5, TCTA, TESK1, TFAP2C, TGFBR2,
TGFBR3, TIAM1, TJP2, TLE4, TLK2, TMC5, TOP1, TUBB2B, UBE2J1, UTRN, VWA8, XPO7, XRCC5, ZFHX4, ZFP36L2, ZIC1, ZNF107, ZNF318, ZNF395, ZNF512B, ZSCAN32

Down-regulated or lower (245):
LAMB3, PCP4, TFPI, MBP, TES, TRAPPC6A, PHLDA2, ARTN, CD40, CRLF1, ADAM28, CP, DAPK1, IFNGR1, PID1, CCNG2, DSE, TRIM16, CXCL9, PHGDH, NDN, SLC34A2, CALR, TNIP1, IPO13,
HSPA6, QPCT, DDIT4, HMGN3, NPR1, GULP1, BET1, SNCA, MFGE8, NXN, STXBP2, COL7A1, FXYD3, ASF1A, EMP3, MAP7, BTG1, RNASE6, PPP2R3A, TSPO, EPHX1, SLC43A3, MICAL2, SST, ESR1,
TMEM165, TSPYL5, KLF6, FBLN5, NDUFB7, NPTX2, CLEC2B, IDH1, RHOG, GPX2, HPGD, UPK1B, TNFRSF11B, TSPAN8, CA12, WSB1, DCK, INSIG1, HOXD1, ACKR3, CYB5A, GUCY1A1, STEAP1, KCNS3, CEBPD,
IL1R1, CLCA1, CASD1, RRS1, CRTAC1, CYBA, TFPI2, FST, NPY1R, BGN, COXFA4L2, SERPINA5, LIMCH1, AMIGO2, DNAJB14, AKR1B10, TSPAN12, PSCA, HERPUD1, ME1, SPON1, RDH11, SLC26A2, TSPAN1, SULF1,
MBOAT7, PPP1R3C, SNX7, AKR1B1, PTK2B, SLC7A11, HTR2B, SNAI2, FGG, KDM5D, EIF1AY, DKK3, ADH1B, GRK2, LTBP4, FN1, PEG3, RARRES2, CGRRF1, FAM114A1, SPINK1, AKR1C3, KCTD12, CD200, LDOC1,
SKAP2, AP1M2, CASP8, UCHL1, RNASE1, LMO3, PEG10, TPD52L1, MB, ELF3, THBS1, PTPN13, AP2S1, ISYNA1, APOC1, ZFPM2, TNNT1, AHNAK2, BSG, CD69, CTSD, SQSTM1, NVL, GATA6, DHRS2,
GP1BB, THBS2, ACTR3, SFTPA2, TNFSF4, MAGEA3, FLRT2, CEBPB, LYPD1, HTRA1, CYP4B1, TMEM14B, SH3BGRL3, SPON2, BAD, NNMT, GIPC1, GADD45A, ZBTB20, EEF1E1, GLS, LSP1, ADGRG2, EIF5A, SCNN1A,
PERP, COMT, IFI27, RIPK4, COPE, AEBP1, ENPP1, COMP, KRCC1, CNPY3, PRELP, EFNA5, SAMSN1, SCGB1D2, CMAS, BEX4, TXNRD1, ASNS, ABCG1, RAB11FIP2, SLC38A2, RRAGA, TIMP3, LSM5, RECQL,
CFH, ATP8B1, AKR1C1, GPNMB, LHFPL2, GPX3, ARHGEF28, SGCE, SLC38A1, PSMF1, KIF5B, NAGK, KRT19, MPC2, SCARB1, NR0B1, METRN, SCGB2A1, SCNN1B, AHR, SWAP70, SMAD7, NT5DC2, ECM1, GDF15,
TMEM45A, GNG11, RPS4Y1, MGAT4B, FAM162A, TXNDC9, PHTF2, NUPR1, BMX, AKR1C2, TGFB1, ST3GAL5, RABAC1, IER5, CXCL10, IFNAR2, EMX2, AXL, CHAC1, RAMP1

Gene list: Acetylsalicylsalicylic-Acid
